Fedratinib (hydrochloride hydrate)_NCI-H1792
Homo sapiens, Harmonizome dataset Tahoe Therapeutics Tahoe 100M Perturbation Atlas

Fedratinib (hydrochloride hydrate) perturbation in NCI-H1792 cell line (Tahoe Therapeutics)

Set type: drug perturbation
Association: gene-drug perturbation associations by differential expression of gene following drug perturbation
Measurement: gene expression by RNA-seq

Increased expression (100):
KDM2A, PCBP2, AKAP12, USP34, FNDC3B, NAV2, GOLGA4, HIVEP2, GPRC5A, SMAD3, TRIO, VMP1, AKAP13, SIPA1L1, SERPINE1, LOX, PPFIBP1, FAM107B, KMT2C, EFNA5, CD44, RERE, HSP90B1, DOCK5, PABPC1,
MAP2K1, HSP90AB1, HNRNPA1, NEDD4L, OS9, FAM20C, RBMS3, P4HB, AKAP9, SEC23A, PITPNC1, COPA, SPAG9, SEC31A, UBA6, JMJD1C, ARHGAP5, CANX, OGA, EEF2, IQGAP1, DSCAM, RAB8B, FNIP1, WWTR1,
SEC24A, ITGA2, FBXL13, CALU, SIK3, ITCH, CD55, P4HA1, CLTC, SDC4, DENND4A, GRB10, TBC1D8, RBM39, ANKRD17, MCL1, NPC1, ABTB2, SDK1, CD109, ABL2, EGFR, ARRDC3, RICTOR, SBF2,
TFPI, COG5, LDHA, MON2, MACF1, RAB1A, FAM13A, RUNX1, TTC3, PTPN14, RAB5A, FLNB, SRGAP1, EIF2AK3, PJA2, AGAP1, BASP1, SOD2, TGM2, BACE2, CTNND1, TAOK1, PICALM, APLP2, DYNC1H1

Decreased expression (100):
- TMSB10 (thymosin beta 10)
- HSPA5 (heat shock protein family A (Hsp70) member 5)
- FTL (ferritin light chain)
- NRG1 (neuregulin 1)
- PTMA (prothymosin alpha)
- RPL35A (ribosomal protein L35a)
- RPLP1 (ribosomal protein lateral stalk subunit P1)
- TPT1 (tumor protein, translationally-controlled 1)
- IER3 (immediate early response 3)
- CDH13 (cadherin 13)
- RPL34 (ribosomal protein L34)
- SERPINE2 (serpin family E member 2)
- RPS19 (ribosomal protein S19)
- TFPI2 (tissue factor pathway inhibitor 2)
- ERO1A (endoplasmic reticulum oxidoreductase 1 alpha)
- CYP1B1 (cytochrome P450 family 1 subfamily B member 1)
- FN1 (fibronectin 1)
- RPS24 (ribosomal protein S24)
- RPL36 (ribosomal protein L36)
- MARCKS (myristoylated alanine rich protein kinase C substrate)
- RPS21 (ribosomal protein S21)
- RPS6 (ribosomal protein S6)
- RPLP2 (ribosomal protein lateral stalk subunit P2)
- RPS29 (ribosomal protein S29)
- PTGS2 (prostaglandin-endoperoxide synthase 2)
- VIM (vimentin)
- WSB1 (WD repeat and SOCS box containing 1)
- RPL32 (ribosomal protein L32)
- RPL37A (ribosomal protein L37a)
- RPS8 (ribosomal protein S8)
- S100A9 (S100 calcium binding protein A9)
- HMGA1 (high mobility group AT-hook 1)
- RPL28 (ribosomal protein L28)
- GAPDH (glyceraldehyde-3-phosphate dehydrogenase)
- CLMP (CXADR like cell adhesion molecule)
- RPS27 (ribosomal protein S27)
- RPL23 (ribosomal protein L23)
- RPL38 (ribosomal protein L38)
- RPL37 (ribosomal protein L37)
- HMGA2 (high mobility group AT-hook 2)
- RPS16 (ribosomal protein S16)
- FTH1 (ferritin heavy chain 1)
- MECOM (MDS1 and EVI1 complex locus)
- RPS11 (ribosomal protein S11)
- DPYD (dihydropyrimidine dehydrogenase)
- GLCCI1 (glucocorticoid induced 1)
- RPL35 (ribosomal protein L35)
- S100A6 (S100 calcium binding protein A6)
- SLC7A11 (solute carrier family 7 member 11)
- IFI6 (interferon alpha inducible protein 6)
- RPL19 (ribosomal protein L19)
- RPLP0 (ribosomal protein lateral stalk subunit P0)
- YBX1 (Y-box binding protein 1)
- HLA-B (major histocompatibility complex, class I, B)
- LOC102724023 (glutamine amidotransferase class 1 domain containing 3B)
- RPS23 (ribosomal protein S23)
- SP100 (SP100 nuclear body protein)
- ENOSF1 (enolase superfamily member 1)
- RPL11 (ribosomal protein L11)
- RPS25 (ribosomal protein S25)
- NFE2L2 (NFE2 like bZIP transcription factor 2)
- ANK3 (ankyrin 3)
- IFITM3 (interferon induced transmembrane protein 3)
- TIMP1 (TIMP metallopeptidase inhibitor 1)
- PARP14 (poly(ADP-ribose) polymerase family member 14)
- PTP4A2 (protein tyrosine phosphatase 4A2)
- H1-0 (H1.0 linker histone)
- IFI44L (interferon induced protein 44 like)
- NME2 (NME/NM23 nucleoside diphosphate kinase 2)
- GNAS (GNAS complex locus)
- RPS14 (ribosomal protein S14)
- NAV3 (neuron navigator 3)
- NTN4 (netrin 4)
- S100A10 (S100 calcium binding protein A10)
- EGR1 (early growth response 1)
- HSP90AA1 (heat shock protein 90 alpha family class A member 1)
- PAPPA (pappalysin 1)
- SNX9 (sorting nexin 9)
- CSGALNACT1 (chondroitin sulfate N-acetylgalactosaminyltransferase 1)
- ABCA6 (ATP binding cassette subfamily A member 6)
- ITPR1 (inositol 1,4,5-trisphosphate receptor type 1)
- RPS12 (ribosomal protein S12)
- SLC38A1 (solute carrier family 38 member 1)
- LGALS1 (galectin 1)
- HTR1F (5-hydroxytryptamine receptor 1F)
- ZNFX1 (zinc finger NFX1-type containing 1)
- RPL31 (ribosomal protein L31)
- POLD4 (DNA polymerase delta 4, accessory subunit)
- ALDH1A3 (aldehyde dehydrogenase 1 family member A3)
- CP (ceruloplasmin)
- NAP1L1 (nucleosome assembly protein 1 like 1)
- TRIM56 (tripartite motif containing 56)
- RPS13 (ribosomal protein S13)
- RASSF8 (Ras association domain family member 8)
- PLCB1 (phospholipase C beta 1)
- RPS15 (ribosomal protein S15)
- STAT1 (signal transducer and activator of transcription 1)
- RPS27A (ribosomal protein S27a)
- ISG15 (ISG15 ubiquitin like modifier)
- RPL5 (ribosomal protein L5)
